venetoclax_NCI-H460
Homo sapiens, Harmonizome dataset Tahoe Therapeutics Tahoe 100M Perturbation Atlas

venetoclax perturbation in NCI-H460 cell line (Tahoe Therapeutics)

Set type: drug perturbation
Association: gene-drug perturbation associations by differential expression of gene following drug perturbation
Measurement: gene expression by RNA-seq

Increased expression (100):
PDE4D, COL5A2, HSP90AA1, PM20D1, PDLIM5, KYNU, IFIT3, P3H2, DST, AGTPBP1, COL8A1, ASPH, DPP10, LSAMP, PDE10A, ZC3HAV1, IFIT2, PRKN, HSP90AB1, NT5C2, SH3KBP1, MAP7, EXT1, SPTBN1, SLC2A13,
ATP2B1, IMMP2L, TMTC2, ENO1, MYOF, HSPA8, CD55, TPT1, NTN4, NPM1, DYNC1H1, LGALS3, CD109, CACNA2D3, WARS1, PLEKHA5, RAB3B, ESYT2, RAD51B, ADARB2, SAMD4A, BNIP3, ANTXR1, SMAD2, HNRNPA2B1,
PCDH15, ZSWIM6, BZW1, PDE1A, LDHA, XYLT1, RPLP1, CTIF, CREB3L2, ZEB2, SQSTM1, PTPRM, OASL, WWOX, RIGI, EZR, EEF1A1, KRT19, PRELID2, PDE3A, SLC39A8, CYP1B1, MPP2, NRXN3, IFIH1,
CTNNA1, RNF19A, SMOC1, ATXN1, RPS6, TTC28, PALLD, RPL4, CADM2, FLRT2, DGKD, HSPD1, TGFBR1, TENM2, RPLP0, GREM2, CHSY3, RPS8, OXSR1, CDH13, SYNE2, IRS2, CALM2, DISP1, ARHGEF7

Decreased expression (100):
FN1, EFNA5, GAPDH, IGFBP3, NAMPT, MCL1, HSPA5, ADAMTS6, SEMA3A, STC1, NPAS2, P4HB, TFPI2, TM4SF1, AGAP1, LIMCH1, NRCAM, PTPN12, RTN4, SCD, PTMA, DCBLD2, PABPC1, GDA, EPB41L3,
MDM2, NDRG1, SPOCK1, EGR1, GPRC5A, BIRC6, COL4A6, PHLDA1, IGF2BP3, TFPI, SERPINE2, KMT2E, GOLGA4, RBPJ, CNOT2, RTN1, TGFBI, DOCK4, S100A6, ERO1A, TBC1D8, EIF4A1, COPA, FLNB, GLIS3,
PDGFA, MAML3, GBE1, MAP3K20, GARS1, POLR2A, PCBP3, VDAC1, SLC38A2, LAMB1, SLC25A5, FNDC3B, PDIA6, OGA, WDR45B, TMSB10, SERPINB2, PRRC2C, SRPK2, NHS, FTH1, MAP4, LAMA5, BMERB1, P4HA1,
PBX1, MON2, AVL9, AP1S3, MAML2, TAF1D, RBM39, LMAN1, SLC2A3, DPYD, NUP58, UBA6, NCKAP5, STC2, RASSF8, ANKRD11, DDX3Y, FTL, TOMM20, SETD5, CSGALNACT1, TPD52, PRKRIP1, SEC31A, MGAT5
